# Anethole trithione_A549

Organism: Homo sapiens
Source: Harmonizome dataset Tahoe Therapeutics Tahoe 100M Perturbation Atlas
Set type: drug perturbation
Association: gene-drug perturbation associations by differential expression of gene following drug perturbation
Measurement: gene expression by RNA-seq

Anethole trithione perturbation in A549 cell line (Tahoe Therapeutics)

Increased expression (100):
- KYNU (kynureninase)
- ZSWIM6 (zinc finger SWIM-type containing 6)
- CRIM1 (cysteine rich transmembrane BMP regulator 1)
- ALCAM (activated leukocyte cell adhesion molecule)
- PDE4D (phosphodiesterase 4D)
- TM4SF1 (transmembrane 4 L six family member 1)
- VCL (vinculin)
- MYH9 (myosin heavy chain 9)
- EXT1 (exostosin glycosyltransferase 1)
- SRGAP1 (SLIT-ROBO Rho GTPase activating protein 1)
- GAPDH (glyceraldehyde-3-phosphate dehydrogenase)
- PITPNC1 (phosphatidylinositol transfer protein cytoplasmic 1)
- TMSB10 (thymosin beta 10)
- MDM2 (MDM2 proto-oncogene)
- PHLDB2 (pleckstrin homology like domain family B member 2)
- HIVEP2 (HIVEP zinc finger 2)
- HNRNPA2B1 (heterogeneous nuclear ribonucleoprotein A2/B1)
- ARIH1 (ariadne RBR E3 ubiquitin protein ligase 1)
- USP47 (ubiquitin specific peptidase 47)
- DOCK5 (dedicator of cytokinesis 5)
- ACTG1 (actin gamma 1)
- PALM2AKAP2 (PALM2 and AKAP2 fusion)
- TFPI (tissue factor pathway inhibitor)
- THSD4 (thrombospondin type 1 domain containing 4)
- ATP2B1 (ATPase plasma membrane Ca2+ transporting 1)
- RFFL (ring finger and FYVE like domain containing E3 ubiquitin protein ligase)
- PPP1R15A (protein phosphatase 1 regulatory subunit 15A)
- MT1X (metallothionein 1X)
- DOCK4 (dedicator of cytokinesis 4)
- PDLIM5 (PDZ and LIM domain 5)
- EPAS1 (endothelial PAS domain protein 1)
- PLEC (plectin)
- SMURF2 (SMAD specific E3 ubiquitin protein ligase 2)
- ABL2 (ABL proto-oncogene 2, non-receptor tyrosine kinase)
- AKAP13 (A-kinase anchoring protein 13)
- SP100 (SP100 nuclear body protein)
- BMP6 (bone morphogenetic protein 6)
- MYO10 (myosin X)
- FNDC3B (fibronectin type III domain containing 3B)
- ABTB2 (ankyrin repeat and BTB domain containing 2)
- UBASH3B (ubiquitin associated and SH3 domain containing B)
- DYNC1H1 (dynein cytoplasmic 1 heavy chain 1)
- SLC38A2 (solute carrier family 38 member 2)
- STC1 (stanniocalcin 1)
- SAMD4A (sterile alpha motif domain containing 4A)
- NR3C1 (nuclear receptor subfamily 3 group C member 1)
- FRMD6 (FERM domain containing 6)
- ZFAND6 (zinc finger AN1-type containing 6)
- NHS (NHS actin remodeling regulator)
- FLNA (filamin A)
- SHANK2 (SH3 and multiple ankyrin repeat domains 2)
- MT2A (metallothionein 2A)
- LMO7 (LIM domain 7)
- MCTP1 (multiple C2 and transmembrane domain containing 1)
- DSCAM (DS cell adhesion molecule)
- WWC1 (WW and C2 domain containing 1)
- EGFR (epidermal growth factor receptor)
- DDX5 (DEAD-box helicase 5)
- EIF4A1 (eukaryotic translation initiation factor 4A1)
- ERN1 (endoplasmic reticulum to nucleus signaling 1)
- EIF4G2 (eukaryotic translation initiation factor 4 gamma 2)
- LRRFIP1 (LRR binding FLII interacting protein 1)
- OSMR (oncostatin M receptor)
- HSP90AA1 (heat shock protein 90 alpha family class A member 1)
- BCL2L1 (BCL2 like 1)
- AADAC (arylacetamide deacetylase)
- INTS6 (integrator complex subunit 6)
- GNB1 (G protein subunit beta 1)
- LAMC2 (laminin subunit gamma 2)
- ASPH (aspartate beta-hydroxylase)
- CTBP2 (C-terminal binding protein 2)
- RSPO3 (R-spondin 3)
- AGO2 (argonaute RISC catalytic component 2)
- DCBLD2 (discoidin, CUB and LCCL domain containing 2)
- ZC3H12C (zinc finger CCCH-type containing 12C)
- KANK1 (KN motif and ankyrin repeat domains 1)
- NABP1 (nucleic acid binding protein 1)
- BASP1 (brain abundant membrane attached signal protein 1)
- GLS2 (glutaminase 2)
- NAP1L1 (nucleosome assembly protein 1 like 1)
- EPC2 (enhancer of polycomb 2)
- SLC4A7 (solute carrier family 4 member 7)
- ST6GAL2 (ST6 beta-galactoside alpha-2,6-sialyltransferase 2)
- RPL23 (ribosomal protein L23)
- MPRIP (myosin phosphatase Rho interacting protein)
- HNRNPA1 (heterogeneous nuclear ribonucleoprotein A1)
- IGF1R (insulin like growth factor 1 receptor)
- NCEH1 (neutral cholesterol ester hydrolase 1)
- ACSL3 (acyl-CoA synthetase long chain family member 3)
- ETNK1 (ethanolamine kinase 1)
- CD44 (CD44 molecule (IN blood group))
- SPTAN1 (spectrin alpha, non-erythrocytic 1)
- NPM1 (nucleophosmin 1)
- ELL2 (elongation factor for RNA polymerase II 2)
- TBC1D8 (TBC1 domain family member 8)
- WWOX (WW domain containing oxidoreductase)
- FAT1 (FAT atypical cadherin 1)
- MSN (moesin)
- MKLN1 (muskelin 1)
- KLF6 (KLF transcription factor 6)

Decreased expression (100):
- IGFBP3 (insulin like growth factor binding protein 3)
- SERPINE1 (serpin family E member 1)
- NDRG1 (N-myc downstream regulated 1)
- CA12 (carbonic anhydrase 12)
- FTH1 (ferritin heavy chain 1)
- ANXA4 (annexin A4)
- IGFBP4 (insulin like growth factor binding protein 4)
- RIN2 (Ras and Rab interactor 2)
- FAM13A (family with sequence similarity 13 member A)
- RAI14 (retinoic acid induced 14)
- UACA (uveal autoantigen with coiled-coil domains and ankyrin repeats)
- GPRC5A (G protein-coupled receptor class C group 5 member A)
- ERO1A (endoplasmic reticulum oxidoreductase 1 alpha)
- FLNB (filamin B)
- ESYT2 (extended synaptotagmin 2)
- USP3 (ubiquitin specific peptidase 3)
- FA2H (fatty acid 2-hydroxylase)
- BHLHE40 (basic helix-loop-helix family member e40)
- P4HA1 (prolyl 4-hydroxylase subunit alpha 1)
- GOLGA4 (golgin A4)
- PTPRJ (protein tyrosine phosphatase receptor type J)
- AKAP12 (A-kinase anchoring protein 12)
- KLF7 (KLF transcription factor 7)
- PGK1 (phosphoglycerate kinase 1)
- TANC2 (tetratricopeptide repeat, ankyrin repeat and coiled-coil containing 2)
- CYP24A1 (cytochrome P450 family 24 subfamily A member 1)
- RNF213 (ring finger protein 213)
- DGKD (diacylglycerol kinase delta)
- HIP1 (huntingtin interacting protein 1)
- ZMYND8 (zinc finger MYND-type containing 8)
- SBF2 (SET binding factor 2)
- SCD (stearoyl-CoA desaturase)
- KCTD9 (potassium channel tetramerization domain containing 9)
- AOPEP (aminopeptidase O (putative))
- NPEPPS (aminopeptidase puromycin sensitive)
- COL5A2 (collagen type V alpha 2 chain)
- ZNF292 (zinc finger protein 292)
- KMT2E (lysine methyltransferase 2E (inactive))
- PTMA (prothymosin alpha)
- EHBP1 (EH domain binding protein 1)
- RBPJ (recombination signal binding protein for immunoglobulin kappa J region)
- VDAC1 (voltage dependent anion channel 1)
- DDX60L (DExD/H-box 60 like)
- SPTBN1 (spectrin beta, non-erythrocytic 1)
- CEMIP (cell migration inducing hyaluronidase 1)
- PYGL (glycogen phosphorylase L)
- PRAG1 (PEAK1 related, kinase-activating pseudokinase 1)
- TNS3 (tensin 3)
- ANGPTL4 (angiopoietin like 4)
- ADM (adrenomedullin)
- FTL (ferritin light chain)
- GNPDA1 (glucosamine-6-phosphate deaminase 1)
- HELZ (helicase with zinc finger)
- TOP2A (DNA topoisomerase II alpha)
- ANKRD11 (ankyrin repeat domain 11)
- SOD2 (superoxide dismutase 2)
- DAPK1 (death associated protein kinase 1)
- SRP54 (signal recognition particle 54)
- ATP1B1 (ATPase Na+/K+ transporting subunit beta 1)
- SEC24A (SEC24 homolog A, COPII component)
- CLMN (calmin)
- SKAP2 (src kinase associated phosphoprotein 2)
- FNBP4 (formin binding protein 4)
- MINDY2 (MINDY lysine 48 deubiquitinase 2)
- SEMA4B (semaphorin 4B)
- TCIM (transcriptional and immune response regulator)
- SLC38A1 (solute carrier family 38 member 1)
- NGLY1 (N-glycanase 1)
- TRPM7 (transient receptor potential cation channel subfamily M member 7)
- ADAM17 (ADAM metallopeptidase domain 17)
- ZFP36L1 (ZFP36 like 1 zinc finger CCCH-type)
- PFKP (phosphofructokinase, platelet)
- KDM5B (lysine demethylase 5B)
- WDR45B (WD repeat domain 45B)
- AKR1C2 (aldo-keto reductase family 1 member C2)
- ANKIB1 (ankyrin repeat and IBR domain containing 1)
- DDIT4 (DNA damage inducible transcript 4)
- KHDRBS1 (KH RNA binding domain containing, signal transduction associated 1)
- PARP4 (poly(ADP-ribose) polymerase family member 4)
- LTBP4 (latent transforming growth factor beta binding protein 4)
- DENND4C (DENN domain containing 4C)
- MYO1E (myosin IE)
- NAMPT (nicotinamide phosphoribosyltransferase)
- RGS17 (regulator of G protein signaling 17)
- DHRS3 (dehydrogenase/reductase 3)
- RNF24 (ring finger protein 24)
- CD109 (CD109 molecule)
- CD99 (CD99 molecule (Xg blood group))
- TGM2 (transglutaminase 2)
- LAMA5 (laminin subunit alpha 5)
- ANO6 (anoctamin 6)
- PLEKHA1 (pleckstrin homology domain containing A1)
- CDCP1 (CUB domain containing protein 1)
- PRKAG2 (protein kinase AMP-activated non-catalytic subunit gamma 2)
- UBE2O (ubiquitin conjugating enzyme E2 O)
- HSPA5 (heat shock protein family A (Hsp70) member 5)
- LDHA (lactate dehydrogenase A)
- KIF16B (kinesin family member 16B)
- DDX17 (DEAD-box helicase 17)
- KCMF1 (potassium channel modulatory factor 1)
